Set: BRD-K12244279_-666_HT29_6.0_h_10.0_um
Species: Homo sapiens
Database: Harmonizome dataset LINCS L1000 CMAP Signatures of Differentially Expressed Genes for Small Molecules
Set type: small molecule perturbation
Association: gene-small molecule associations by differential expression of gene following small molecule perturbation
Measurement: gene expression by L1000 assay

Increased expression (58):
1060P11.3, ABCB6, ACKR3, AKR1C1, AKR1C2, AKR1C3, ASS1, BRD8, CCNG2, CD99, CDK19, CDKN1B, CEBPA, CPS1, DAPK1, DCPH1, DDIT4, DDX3Y, EFNA1, ERBB3, FGFR3, FOLR1, FTH1, GLUL, GPNMB,
GPX3, GPX4, H1-2, HBP1, HMMR, HMOX1, HSDL2, ITM2C, KIF20A, MAOA, MFAP5, MGST3, NUSAP1, PDZK1, PIK3C2B, PIK3R1, PLXNB1, PLXNB2, PRR15L, RPS27L, RPS4Y1, RXRA, SELENBP1, SESN1, SLC7A11,
SULT1A1, TLE1, TMT1A, TPP1, TSC22D3, TSPAN13, WNT5A, YPEL5

Decreased expression (176):
TRIM27 ALDH1A3 DPH2 MRTO4 URB2 KLF10 WDR12 EGR3 PRR7 COCH DDX18 MAFF LIF MTCL1 GART GEMIN4 TSR1 SLC12A2 MAP2K3 E2F5 NFE2L3 ID4 FOSB CXCL8 PAK1IP1
SOX9 SEH1L CCND1 FOSL1 PLK2 LCK CD55 DIMT1 SPRY2 TNFRSF12A PTGS2 NME1 AIM2 TFF1 PPRC1 LDLR GTPBP4 SRM PUS1 IER2 TWNK RRS1 DKC1 SNAI2 DNTTIP2
PTRH2 AGPAT5 IER3 EREG DDX21 P2RX5 EPHA2 DUSP7 WWTR1 ATG101 TMEM158 EXOSC4 HBEGF TLCD3A SPRY4 SLC25A32 ID1 FJX1 RGS2 ETV5 CDC25A SLC7A1 BYSL WDR3 ADORA2B
RRP15 PODXL ADGRE5 MAK16 PNP ITGA4 RND3 GCH1 PHLDA1 RASA1 DUSP4 RPP40 PPIF NXT1 TRIB2 PDCD11 TCL1A NDUFAF4 CCN1 NR4A1 PLAUR LOXL1 TM4SF1 NOC3L MAP1B
ENC1 MYC RSL1D1 BOP1 SPRY1 NETO2 ODC1 CCDC86 SOWAHC NT5E TPD52 CHERP NOP56 RIOX2 AXIN1 TFF3 ELOVL6 EIF2S1 KCTD12 PUM3 ZNHIT6 F2RL1 PHLDA2 CNN3 PNO1
ZNF593 NOP16 ABCE1 PRNP UPP1 PTPN12 SLC35F2 POLR3G FKBP11 DUSP6 GLS PPAT SERPINE2 SYNCRIP MCL1 GNL3 DUSP5 CTPS1 SLC52A2 NOP2 AREG ITGA6 EGR1 PLBD1 FAM216A
ADO YRDC PUS7 INPP1 SINHCAF GRWD1 EGR2 NOLC1 WDR43 GRPEL1 PLAT GEM KLK11 POLR1G PPP1R15A WDR74 KCNN4 FABP5 IRF1 TLR4 FAM3C FHL2 GSPT1 CEACAM1 UCK2
TIMM9
